Set: ACCS
Species: Homo sapiens
Database: Harmonizome dataset CM4AI KOLF21J CRISPRi Gene Perturbation Atlas
Description: 1-aminocyclopropane-1-carboxylate synthase homolog (Arabidopsis)(non-functional).  (NCBI Entrez Gene Database, 84680)
Set type: gene perturbation
Association: gene-gene perturbation associations by differential expression of gene A following perturbation of gene B
Measurement: gene expression by RNA-seq

Increased expression (269):
APOBEC3G, PPEF2, SPOCD1, ZNF441, HCN2, ZNF404, LRRIQ3, CAMK1G, CHRM1, BBS12, PRRT4, KCND1, CLIP4, SUN3, SLX1B, TMIGD3, P2RY2, TUBA4B, DLK1, ZNF582, GJA5, KCNH4, TNFRSF18, FAM240C, KLRK1,
CABP4, BTN1A1, IGFL3, XAF1, WEE2, NTRK2, PIGZ, SIX6, HLF, CST11, TXLNB, VWA5B2, DUXB, TMEM176A, MUC6, NEU4, DIRAS2, TAL2, C11orf86, TRIM73, UNC45B, UBE2U, THRSP, KCNE4, FAM229A,
TTLL8, C8orf74, SLC30A2, RSPO3, CBLIF, LRRC56, PDYN, PRODH2, PGBDF, CNTNAP4, AZGP1, PAX9, PAX6, SLC15A5, TBR1, OLIG1, FOLR2, OC90, SPMIP1, GBP4, GBP3, C3AR1, ZAR1, UNC93A, C2orf72,
VN1R2, SPEM1, STX11, C9orf43, CEACAM6, PHF24, EOLA1, CLXN, TEX53, C1orf232, CIMAP1B, LOC122526780, MDFIC2, MINDY4B, LHFPL7, MEIOSIN, VXN, SLC49A3, CALHM5, RSPH4A, SPMAP1, NPNT, CXCL11, CD79A, MAG,
NXPE1, IRF8, COX7A1, ISM2, FPR1, FAM153A, SLC22A16, TFEC, MYH13, SLC45A2, GRAP, IMPG1, HNF1A, SOAT2, FGFBP1, FAM131C, ALG10B, UTS2, BARX1, CDKN2A, C1QTNF9, AKAP3, S100A1, CETP, NUTM2A,
NUTM2D, RGS11, MAEL, CHRNA1, FZD1, MAPK11, KLK4, SCN3A, CMPK2, OR14A16, WFDC10A, ABCB1, DEFB134, PXT1, POTEF, KCNV1, POTEJ, MAGEA11, SIM1, NCR3LG1, DKK4, ADAM7, EFCAB3, CAMK2B, KLHL6,
S100A14, KLF2, C2orf66, SLC6A12, CD248, RNF225, THBD, TEX19, NACA2, SERPINA5, WNT7B, NUPR1, CRHR1, CPSF4L, GALNT15, NAA11, KCNA1, LGALS2, KLHDC1, TSHZ1, GPR150, OVCH2, TNFSF4, HAND1, SLC39A12,
IL27, FOXS1, GOLGA8R, B3GNT8, DIO2, MPL, SYT5, TTC24, BMP5, GAD1, RBBP8NL, SMIM17, PITX3, COL9A2, NLRP3, IL33, CRYBA1, GTF2A1L, CLCNKB, HTR1B, GDPD3, KRTAP5-9, TLDC2, IDI2, PENK,
B4GALNT2, TPRX1, BTBD16, CD22, MSLN, EVI2B, ITGB5, CSDE1, DYNLT5, ZNF222, CNOT6L, SV2B, DLGAP3, LIPE, PSIP1, TIMM29, NEK7, FILIP1, MUC3A, TMEM91, UTP3, CCDC28A, CD38, PRUNE2, RTCA,
ZNF384, RAPH1, DUS2, SELENOS, BEAN1, MAIP1, RAP1A, PPME1, GTPBP8, FAM171A2, RASGEF1B, TTC21A, TMED3, RELCH, SLC25A44, VWA8, MPZL3, CHST3, KLF12, DTX3L, CCDC34, UNC5B, BABAM2, RNASEH2B, APOOL,
USPL1, TSSK6, B3GALT4, ZFP28, FRAT1, CA4, KLC3, ZNF70, WAS, USP16, FZD7, KIF9, DMAC2L, TEC, PLCH1, GSDMB, UBE2F, TENM4, AARS2

Decreased expression (125):
PSD4, CD200R1L, ACCS, ZNF688, CRYGS, ALG13, ZNF492, RAI2, ALDH1A1, RSPH6A, PROB1, GRM2, AIFM3, PDE7B, GPR26, GPR22, WDR20, C19orf38, BATF2, TSC22D4, AGBL4, NPIPA2, CLRN1, GCOM1, MYL3,
H3C13, DUSP13B, PIRT, CSP2, IL1A, MYOT, FLT3LG, SLC5A9, DDX47, DHFR2, SLC52A1, GGACT, BATF3, FAM156A, RRP8, IFNLR1, TMEM200A, NSMCE4A, KCNV2, ZMPSTE24, BEX5, SORD, FOXK1, ERLIN2, ATP6V1G2,
NACAD, PCDHGB6, SLC4A9, MRFAP1L2, HSDL2, CD63, ATP11C, NPR2, LETM2, NDUFAF8, LRFN5, XPC, RUFY2, ENO2, NACC1, NAT1, VMAC, ICMT, TRAPPC2, CIRSR, RNF145, STON1, C4orf36, GIT1, C21orf58,
PSMB2, SLC25A22, TSC1, DDX11, SLC29A3, THADA, ARL1, DNTTIP1, SNORC, VPS11, SPPL2A, UBE2K, SMDT1, PATL1, TBC1D4, FOXA3, C2orf15, NDUFAF1, OCIAD2, TTC7B, ELAC1, SLC29A4, FGD3, MTHFS, ILF2,
PLEKHG6, CPT2, MACF1, UHMK1, CSRNP2, LYRM4, NUCLEOLIN, EEF1G, TOX4, AIFM2, MYH2, ZNF346, TUBB2B, SMIM15, CCL2, JAKMIP3, GPX8, TGDS, C19orf81, SPOPL, AURKA, RPL29, TNFRSF10B, UBE2L3, C8orf88
